Organism: Homo sapiens
Source: Harmonizome dataset LINCS L1000 CMAP Signatures of Differentially Expressed Genes for Small Molecules
Set type: small molecule perturbation
Association: gene-small molecule associations by differential expression of gene following small molecule perturbation
Measurement: gene expression by L1000 assay

Increased expression (31):
CSTA, SLC5A6, NFATC3, PDLIM5, GABRP, MUC1, SOX9, LTF, SORBS2, AZU1, MARCKS, ELANE, ERBB4, PRTN3, MSX1, CDK19, C6orf62, HNMT, ANXA1, LAPTM4B, IFI44L, CLU, PSPH, CFD, SH3YL1,
RPS11, IGFBP7, 1060P11.3, DSP, EPHX1, JAG1

Decreased expression (29):
- TPBG (trophoblast glycoprotein)
- PSD3 (pleckstrin and Sec7 domain containing 3)
- GATA3 (GATA binding protein 3)
- CXCL14 (C-X-C motif chemokine ligand 14)
- SPRY2 (sprouty RTK signaling antagonist 2)
- NPY1R (neuropeptide Y receptor Y1)
- ATF3 (activating transcription factor 3)
- TCF21 (transcription factor 21)
- ABCC4 (ATP binding cassette subfamily C member 4 (PEL blood group))
- TNC (tenascin C)
- NTS (neurotensin)
- DST (dystonin)
- CSRP2 (cysteine and glycine rich protein 2)
- DNAJC12 (DnaJ heat shock protein family (Hsp40) member C12)
- PDGFRA (platelet derived growth factor receptor alpha)
- GDF15 (growth differentiation factor 15)
- DHRS2 (dehydrogenase/reductase 2)
- MMP12 (matrix metallopeptidase 12)
- LRP4 (LDL receptor related protein 4)
- LITAF (lipopolysaccharide induced TNF factor)
- SLC38A1 (solute carrier family 38 member 1)
- CDH3 (cadherin 3)
- URI1 (URI1 prefoldin like chaperone)
- CD9 (CD9 molecule)
- SYNGR3 (synaptogyrin 3)
- UCHL1 (ubiquitin C-terminal hydrolase L1)
- TFF3 (trefoil factor 3)
- GUCY1B1 (guanylate cyclase 1 soluble subunit beta 1)
- PLEKHA5 (pleckstrin homology domain containing A5)

Set: BRD-K16478699_PLX-4720_PC3_24_h_0.04_um
